CPC008 HEPG2 6H-ncgc00182361-01-10.0
Homo sapiens, Enrichr library LINCS L1000 Chem Pert

Set type: genes differentially expressed after treatment with a drug or compound
Resource: https://clue.io/

Up-regulated or higher (56):
- ACAA2 (acetyl-CoA acyltransferase 2)
- ADCY2 (adenylate cyclase 2)
- ADH5 (alcohol dehydrogenase 5 (class III), chi polypeptide)
- ALDOB (aldolase, fructose-bisphosphate B)
- AMZ2 (archaelysin family metallopeptidase 2)
- ANK1 (ankyrin 1)
- ANKRD12 (ankyrin repeat domain 12)
- APBB2 (amyloid beta precursor protein binding family B member 2)
- APOC4 (apolipoprotein C4)
- ARFGAP1 (ARF GTPase activating protein 1)
- ATXN1 (ataxin 1)
- B3GALT1 (beta-1,3-galactosyltransferase 1)
- BNC2 (basonuclin zinc finger protein 2)
- BTN3A3 (butyrophilin subfamily 3 member A3)
- C2orf68 (chromosome 2 open reading frame 68)
- CASKIN2 (CASK interacting protein 2)
- CCL5 (C-C motif chemokine ligand 5)
- CCR3 (C-C motif chemokine receptor 3)
- CD40 (CD40 molecule)
- CD81 (CD81 molecule)
- CDHR1 (cadherin related family member 1)
- CEP97 (centrosomal protein 97)
- CLN3 (CLN3 lysosomal/endosomal transmembrane protein, battenin)
- CLPP (caseinolytic mitochondrial matrix peptidase proteolytic subunit)
- CRY2 (cryptochrome circadian regulator 2)
- DICER1 (dicer 1, ribonuclease III)
- DKC1 (dyskerin pseudouridine synthase 1)
- DNAH3 (dynein axonemal heavy chain 3)
- DR1 (down-regulator of transcription 1)
- DTL (denticleless E3 ubiquitin protein ligase adapter)
- EHMT1 (euchromatic histone lysine methyltransferase 1)
- EP300 (EP300 lysine acetyltransferase)
- ERGIC3 (ERGIC and golgi 3)
- ERLIN1 (ER lipid raft associated 1)
- ESR1 (estrogen receptor 1)
- HEBP1 (heme binding protein 1)
- HLF (HLF transcription factor, PAR bZIP family member)
- HLTF (helicase like transcription factor)
- HSPH1 (heat shock protein family H (Hsp110) member 1)
- IDE (insulin degrading enzyme)
- IFNGR1 (interferon gamma receptor 1)
- IGHM (immunoglobulin heavy constant mu)
- KANSL1L (KAT8 regulatory NSL complex subunit 1 like)
- KIF18B (kinesin family member 18B)
- LOXL1 (lysyl oxidase like 1)
- MBNL2 (muscleblind like splicing regulator 2)
- MELK (maternal embryonic leucine zipper kinase)
- PHGDH (phosphoglycerate dehydrogenase)
- POLD4 (DNA polymerase delta 4, accessory subunit)
- PTK2B (protein tyrosine kinase 2 beta)
- RECK (reversion inducing cysteine rich protein with kazal motifs)
- RPAP1 (RNA polymerase II associated protein 1)
- SLC5A6 (solute carrier family 5 member 6)
- SMC1A (structural maintenance of chromosomes 1A)
- SYNGR3 (synaptogyrin 3)
- USP14 (ubiquitin specific peptidase 14)

Down-regulated or lower (32):
- AGRN (agrin)
- ALOX5AP (arachidonate 5-lipoxygenase activating protein)
- ALPG (alkaline phosphatase, germ cell)
- ATP6V0E1 (ATPase H+ transporting V0 subunit e1)
- BABAM2 (BRISC and BRCA1 A complex member 2)
- BEAN1 (brain expressed associated with NEDD4 1)
- BEND5 (BEN domain containing 5)
- BMP3 (bone morphogenetic protein 3)
- CDK1 (cyclin dependent kinase 1)
- CRYBB1 (crystallin beta B1)
- DYNLL1 (dynein light chain LC8-type 1)
- EFCAB11 (EF-hand calcium binding domain 11)
- EIF1AX (eukaryotic translation initiation factor 1A X-linked)
- EPAS1 (endothelial PAS domain protein 1)
- EXOSC4 (exosome component 4)
- FOXM1 (forkhead box M1)
- GAP43 (growth associated protein 43)
- H2BC8 (H2B clustered histone 8)
- HDGFL3 (HDGF like 3)
- IFT74 (intraflagellar transport 74)
- IL13RA1 (interleukin 13 receptor subunit alpha 1)
- KCND3 (potassium voltage-gated channel subfamily D member 3)
- KNG1 (kininogen 1)
- KRT31 (keratin 31)
- MTMR7 (myotubularin related protein 7)
- NR4A3 (nuclear receptor subfamily 4 group A member 3)
- NRF1 (nuclear respiratory factor 1)
- OTUB1 (OTU deubiquitinase, ubiquitin aldehyde binding 1)
- PKLR (pyruvate kinase L/R)
- TAPBPL (TAP binding protein like)
- WNT7A (Wnt family member 7A)
- WSB2 (WD repeat and SOCS box containing 2)
